# RSAD1

Organism: Homo sapiens
Source: CM4AI KOLF21J CRISPRi Gene Perturbation Atlas, Harmonizome

Up-regulated genes (220):
KDM4C RHEX DNAJC4 CDKN2A SERPINB3 KIF19 GRIN1 TMEM82 OR52E4 KRT3 EYA3 TRMT10A CD96 C1QTNF9B DDX28 ATOH1 TP63 ADAM2 TMPRSS13 AMIGO3 OXCT2 SLC38A3 TIGD6 ZFPM1 CABCOCO1
IZUMO3 SPATA31G1 VEGFD COL20A1 SNRK RGS11 NAB2 FBXO47 OAS3 CEACAM8 TASL XKR3 OR52H1 SOX4 CCDC154 FOLR1 CAMP BEND7 MAEL C1GALT1C1L CDKAL1 CALHM5 HES2 CD80 INHBB
RBBP8NL IL17B PROZ DMRT2 SLC25A53 EFCAB3 LMX1A GADL1 GPR18 TREML1 CLCNKB MUSTN1 TCHH THAP8 MEIKIN MMP1 KNG1 NMUR1 CCDC86 DHX38 MC5R MYOT UBE2U DNAJC5G SMURF1
SLC13A1 HMGCS2 BUB3 MAB21L2 EMILIN1 SSR4 CPA4 MAB21L3 TESPA1 LRRTM1 PLEKHM1 OR1L6 SLC2A5 ISL1 IBSP ANKRD13C HHEX MZB1 DGKB AP2A1 CYP27B1 NHS YOD1 BICDL1 SFTPD
CD300LF CLEC6A PSME1 PNLDC1 SLC46A3 ANKRD7 SLC1A7 CLEC12A PODN RPL32 LILRB3 OR10AG1 CLCN3 BPIFC KLK3 BIN2 ZNF280D GPAA1 TLR2 TNFSF13 IL5 UAP1 NUTM2D AIFM2 JCHAIN
PTCHD3 FRG2C RAB30 EYA2 MYH13 MAS1 LIPJ ASB17 SPDEF TDP1 MYF6 SPRR1B C8orf89 ARR3 TCIM SLC7A4 PHF24 H2BC8 EBF3 GABRR1 PDK3 KCNK3 HAMP DNER LY6G6F
EMP1 AQP4 LDB3 SERTAD1 FGF10 AKTIP SLX1A GPR34 CRX CRYBB3 GOLGA8M VTCN1 ASB12 FBXW8 NLRP6 HELZ NPAP1 CYP2E1 ATP5F1A UQCRFS1 RNF39 ZNF77 GNS RNASE6 DDX54
SHBG FGF6 BCO1 NFAM1 NFILZ TNS4 NAT16 ASIC3 UCHL1 IRX1 KLK12 TMEM204 SLC31A2 TRPC3 LORICRIN GIPC3 OR2A12 ACSM2A PRR14 ADAT3 TUBA1C CISH KCNN3 ARHGEF15 INMT
ACYP2 FGF7 FBXO2 BTNL2 AGT CEP112 BRD7 ZNF804B EOMES MAML3 PARP3 LY6L PRODH ATP10B LIPH DRGX ITIH5 NCR3LG1 CD101 LRRC25
